CPC006 NCIH596 6H-mw-ras12-10.0
Homo sapiens, Enrichr library LINCS L1000 Chem Pert

Set type: genes differentially expressed after treatment with a drug or compound
Resource: https://clue.io/

Up-regulated or higher (139):
- ABCA4 (ATP binding cassette subfamily A member 4)
- ABCD3 (ATP binding cassette subfamily D member 3)
- ADAM11 (ADAM metallopeptidase domain 11)
- ADCYAP1 (adenylate cyclase activating polypeptide 1)
- ADGRE5 (adhesion G protein-coupled receptor E5)
- AGO2 (argonaute RISC catalytic component 2)
- ALDH18A1 (aldehyde dehydrogenase 18 family member A1)
- ALDH1A3 (aldehyde dehydrogenase 1 family member A3)
- ALDH3A2 (aldehyde dehydrogenase 3 family member A2)
- ALMS1 (ALMS1 centrosome and basal body associated protein)
- AOX1 (aldehyde oxidase 1)
- AP1M2 (adaptor related protein complex 1 subunit mu 2)
- APBA1 (amyloid beta precursor protein binding family A member 1)
- AQP1 (aquaporin 1 (Colton blood group))
- ARHGEF3 (Rho guanine nucleotide exchange factor 3)
- ARIH1 (ariadne RBR E3 ubiquitin protein ligase 1)
- ATP1A1 (ATPase Na+/K+ transporting subunit alpha 1)
- ATP2C1 (ATPase secretory pathway Ca2+ transporting 1)
- ATXN10 (ataxin 10)
- BCLAF1 (BCL2 associated transcription factor 1)
- BET1 (Bet1 golgi vesicular membrane trafficking protein)
- BMP10 (bone morphogenetic protein 10)
- C2CD5 (C2 calcium dependent domain containing 5)
- C5 (complement C5)
- CAB39 (calcium binding protein 39)
- CAPZA2 (capping actin protein of muscle Z-line subunit alpha 2)
- CARMIL1 (capping protein regulator and myosin 1 linker 1)
- CCL25 (C-C motif chemokine ligand 25)
- CD6 (CD6 molecule)
- CDC45 (cell division cycle 45)
- CDHR1 (cadherin related family member 1)
- CENPI (centromere protein I)
- CEP72 (centrosomal protein 72)
- CFH (complement factor H)
- CGREF1 (cell growth regulator with EF-hand domain 1)
- CLDN7 (claudin 7)
- CNOT6 (CCR4-NOT transcription complex subunit 6)
- CORIN (corin, serine peptidase)
- CRIPT (CXXC repeat containing interactor of PDZ3 domain)
- CTAG2 (cancer/testis antigen 2)
- DBH (dopamine beta-hydroxylase)
- DDX60 (DExD/H-box helicase 60)
- DICER1 (dicer 1, ribonuclease III)
- DMWD (DM1 locus, WD repeat containing)
- DNAI2 (dynein axonemal intermediate chain 2)
- DNASE1L1 (deoxyribonuclease 1 like 1)
- DPM2 (dolichyl-phosphate mannosyltransferase subunit 2, regulatory)
- E2F4 (E2F transcription factor 4)
- EAF2 (ELL associated factor 2)
- EDA (ectodysplasin A)
- EIF6 (eukaryotic translation initiation factor 6)
- EMC7 (ER membrane protein complex subunit 7)
- EN1 (engrailed homeobox 1)
- EPOR (erythropoietin receptor)
- ERLIN1 (ER lipid raft associated 1)
- ESR1 (estrogen receptor 1)
- FAM149B1 (family with sequence similarity 149 member B1)
- FKBP4 (FKBP prolyl isomerase 4)
- FN1 (fibronectin 1)
- GAR1 (GAR1 ribonucleoprotein)
- GDI2 (GDP dissociation inhibitor 2)
- GJB3 (gap junction protein beta 3)
- GLP2R (glucagon like peptide 2 receptor)
- GPATCH1 (G-patch domain containing 1)
- GPR22 (G protein-coupled receptor 22)
- GTPBP1 (GTP binding protein 1)
- HAX1 (HCLS1 associated protein X-1)
- HBB (hemoglobin subunit beta)
- HDAC6 (histone deacetylase 6)
- HEMK1 (HemK methyltransferase 1, mitochondrial release factors N(5)-glutamine)
- HLF (HLF transcription factor, PAR bZIP family member)
- HNF4G (hepatocyte nuclear factor 4 gamma)
- HNRNPA3 (heterogeneous nuclear ribonucleoprotein A3)
- HOMER2 (homer scaffold protein 2)
- HSP90B1 (heat shock protein 90 beta family member 1)
- HSPB1 (heat shock protein family B (small) member 1)
- HTR3A (5-hydroxytryptamine receptor 3A)
- IFNA2 (interferon alpha 2)
- IFT122 (intraflagellar transport 122)
- ITCH (itchy E3 ubiquitin protein ligase)
- JPT2 (Jupiter microtubule associated homolog 2)
- JUN (Jun proto-oncogene, AP-1 transcription factor subunit)
- KAT7 (lysine acetyltransferase 7)
- KCND3 (potassium voltage-gated channel subfamily D member 3)
- KHDRBS3 (KH RNA binding domain containing, signal transduction associated 3)
- KRT31 (keratin 31)
- LAMB1 (laminin subunit beta 1)
- LAP3 (leucine aminopeptidase 3)
- LDLRAP1 (low density lipoprotein receptor adaptor protein 1)
- LSM14A (LSM14A mRNA processing body assembly factor)
- MAP2K2 (mitogen-activated protein kinase kinase 2)
- MEIS3P1 (Meis homeobox 3 pseudogene 1)
- MELK (maternal embryonic leucine zipper kinase)
- MNAT1 (MNAT1 component of CDK activating kinase)
- MT1G (metallothionein 1G)
- MTMR7 (myotubularin related protein 7)
- NALF2 (NALCN channel auxiliary factor 2)
- NBR1 (NBR1 autophagy cargo receptor)
- NCR3 (natural cytotoxicity triggering receptor 3)
- NPC1 (NPC intracellular cholesterol transporter 1)
- NPEPL1 (aminopeptidase like 1)
- NQO2 (N-ribosyldihydronicotinamide:quinone dehydrogenase 2)
- NTRK2 (neurotrophic receptor tyrosine kinase 2)
- PGGT1B (protein geranylgeranyltransferase type I subunit beta)
- PHKB (phosphorylase kinase regulatory subunit beta)
- PKLR (pyruvate kinase L/R)
- PLXNA1 (plexin A1)
- PLXNB1 (plexin B1)
- PODNL1 (podocan like 1)
- PPIG (peptidylprolyl isomerase G)
- PREPL (prolyl endopeptidase like)
- PRX (periaxin)
- PRY (PTPN13 like Y-linked)
- PSEN1 (presenilin 1)
- PTK2B (protein tyrosine kinase 2 beta)
- PTPN22 (protein tyrosine phosphatase non-receptor type 22)
- REEP4 (receptor accessory protein 4)
- RFPL2 (ret finger protein like 2)
- RHOV (ras homolog family member V)
- RNASEH2A (ribonuclease H2 subunit A)
- RPA1 (replication protein A1)
- RREB1 (ras responsive element binding protein 1)
- SERPINB13 (serpin family B member 13)
- SERPINB3 (serpin family B member 3)
- SLC22A5 (solute carrier family 22 member 5)
- SLC30A10 (solute carrier family 30 member 10)
- SLC38A6 (solute carrier family 38 member 6)
- SMYD3 (SET and MYND domain containing 3)
- SPINK2 (serine peptidase inhibitor Kazal type 2)
- SQLE (squalene epoxidase)
- SRC (SRC proto-oncogene, non-receptor tyrosine kinase)
- SRGN (serglycin)
- SYT11 (synaptotagmin 11)
- TLCD3A (TLC domain containing 3A)
- TRIM13 (tripartite motif containing 13)
- UBE3C (ubiquitin protein ligase E3C)
- UBQLN2 (ubiquilin 2)
- UTP25 (UTP25 small subunit processome component)
- WASHC3 (WASH complex subunit 3)

Down-regulated or lower (52):
- ACAA2 (acetyl-CoA acyltransferase 2)
- ACOX1 (acyl-CoA oxidase 1)
- ADAM17 (ADAM metallopeptidase domain 17)
- ADRB3 (adrenoceptor beta 3)
- AFF1 (ALF transcription elongation factor 1)
- ALDH9A1 (aldehyde dehydrogenase 9 family member A1)
- ALDOA (aldolase, fructose-bisphosphate A)
- ANO10 (anoctamin 10)
- ASGR2 (asialoglycoprotein receptor 2)
- ATP6V0A1 (ATPase H+ transporting V0 subunit a1)
- ATXN2L (ataxin 2 like)
- BAIAP3 (BAI1 associated protein 3)
- BLNK (B cell linker)
- BLOC1S1 (biogenesis of lysosomal organelles complex 1 subunit 1)
- BRAP (BRCA1 associated protein)
- C14orf93 (chromosome 14 open reading frame 93)
- C1QB (complement C1q B chain)
- CCL18 (C-C motif chemokine ligand 18)
- CCNC (cyclin C)
- CD3G (CD3 gamma subunit of T-cell receptor complex)
- CD93 (CD93 molecule)
- CEP135 (centrosomal protein 135)
- CLEC1B (C-type lectin domain family 1 member B)
- CNOT4 (CCR4-NOT transcription complex subunit 4)
- COL4A3 (collagen type IV alpha 3 chain)
- COPZ1 (coat protein complex I subunit zeta 1)
- CUL4B (cullin 4B)
- DAXX (death domain associated protein)
- DLEC1 (DLEC1 cilia and flagella associated protein)
- DRD1 (dopamine receptor D1)
- EGFR (epidermal growth factor receptor)
- ELAVL4 (ELAV like RNA binding protein 4)
- FERMT2 (FERM domain containing kindlin 2)
- FOXN1 (forkhead box N1)
- FZD7 (frizzled class receptor 7)
- GFPT1 (glutamine--fructose-6-phosphate transaminase 1)
- GOLPH3 (golgi phosphoprotein 3)
- GPX3 (glutathione peroxidase 3)
- H2BC8 (H2B clustered histone 8)
- HFE (homeostatic iron regulator)
- IDUA (alpha-L-iduronidase)
- LINC01565 (long independently transcribed non-coding RNA 1565)
- MKNK1 (MAPK interacting serine/threonine kinase 1)
- MMP1 (matrix metallopeptidase 1)
- NCK2 (NCK adaptor protein 2)
- PLK4 (polo like kinase 4)
- PSMG1 (proteasome assembly chaperone 1)
- PTPN21 (protein tyrosine phosphatase non-receptor type 21)
- RAB27A (RAB27A, member RAS oncogene family)
- RNF19A (ring finger protein 19A, RBR E3 ubiquitin protein ligase)
- STAT5B (signal transducer and activator of transcription 5B)
- TSC22D3 (TSC22 domain family member 3)
